# SP3_Deficiency_GDS3058_610_mouse_Embryonic heart (day 12.5 C57Bl/6)

Organism: Mus musculus (genes given as human orthologs)
Source: Harmonizome dataset GEO Signatures of Differentially Expressed Genes for Gene Perturbations
Set type: gene perturbation
Association: gene-gene associations by differential expression of gene A following perturbation of gene B
Measurement: gene expression by microarray

Increased expression (286):
ACBD3, ACSM5, ACTL10, ACTL7B, ACTRT1, ADAM18, ADAMTS6, ADCK5, ADCY2, ADGRB3, ADTRP, AGAP3, AGTR2, AICDA, AKAP14, AKR1C3, AMER2, ANKRD66, ANKRD7, ANO8, ANXA11, ASB6, ASCC1, ASRGL1, ASXL1,
ATP2A2, AVPR1B, B3GNT6, BAIAP2, BANF1, BAZ1A, BFSP1, BMP6, BRD2, BRF2, BRS3, CACNA1E, CALHM5, CBLN4, CCDC125, CCDC137, CCER1, CCT6A, CD163, CDH15, CDH9, CDHR1, CDK20, CDX4, CERT1,
CFAP221, CIB3, CLGN, CLU, CMIP, CMTM2, CNMD, CPLX3, CRYBG2, CRYZL1, CSNK2B, CWC27, CWH43, CXCL17, CYP4F22, DBX1, DCAF10, DDB1, DDX19A, DDX60, DGKD, DHRS7B, DHTKD1, DIO1, DMAC1,
DMBT1, DMC1, DNAJC5, DNMT3L, DPY19L2, DRAP1, DSN1, DUSP22, DYNC1I1, DYNLT4, EEF1A1, EID3, EIF2S2, EIF3D, EIF4H, ELMOD1, EMC10, EPHB3, ERICH6B, ERN2, EYA2, FAM81B, FBXO3, FCSK, FES,
FEV, FIBIN, FMO5, FOXD3, FOXS1, FRA10AC1, GCM2, GFI1, GIP, GJB3, GLIS3, GOT1, GPR151, HAUS2, HENMT1, HLA-DQB1, HOXD10, HRH2, HRH4, HSD17B13, HSF2, HSPB3, HYOU1, ICAM5, IL20,
ITIH1, ITIH2, KAZALD1, KCNC1, KCNC2, KCNH7, KCNJ6, KIF14, KIF27, KLHL33, KRT25, KRT75, LAMA5, LEMD2, LIPA, LMNA, LOC728637, LYZL4, MAGEB1, MATN1, MED6, METTL24, MIB1, MICALL1, MINDY3,
MKX, MOS, MPP7, MRGPRG, MRPL15, MRPL34, MS4A3, MS4A8, MTUS1, MYF5, MYO3B, MYOT, NAP1L1, NKX3-1, NKX6-1, NOBOX, NOL4, NTSR1, NUTM1, NXPH2, OCA2, ODAD2, ODF2, OR11H4, ORMDL1,
PACRG, PCP4, PCSK7, PDPK1, PEX5, PIK3C3, PLA2G3, PNLIPRP2, PODXL2, POF1B, POLB, POU5F2, PPEF2, PPM1L, PPP1R1A, PPP2R2A, PPTC7, PRIM1, PRL, PRMT5, PRSS16, PTCH2, PTGER2, PTPRR, PTX4,
PYCR2, RAB10, RAB22A, RBM45, RECQL, RGS8, RNASE1, RPL12, RPL13, RPL13A, RPS19, RPS9, RRAGA, SAP30, SAXO4, SERPINA7, SFTPA1, SHBG, SIX1, SKP1, SLC17A2, SLC26A1, SLC30A8, SLC39A1, SLC4A9,
SLC7A11, SLFNL1, SMARCA4, SPAST, SPATA1, SPATA19, SPMIP8, SPZ1, STARD8, STRC, STX18, SYCE3, SYCP3, SYMPK, SYNPR, TAF7L, TAGLN3, TAMM41, TCFL5, TCP1, TEKTL1, TFAP2E, THAP11, TIPARP, TMED9,
TMEM45A, TMIGD1, TMPRSS11F, TMPRSS6, TNRC6A, TPO, TRA2B, TRIM15, TRIM63, TRIML1, TRPM1, TTC14, TXLNG, UBE2R2, UBE2U, UNC80, UPF3A, UTS2R, VIPR2, VKORC1L1, VWC2L, WASHC5, WBP4, WDR90, XKR6,
XKRX, ZC3H10, ZC3HC1, ZCCHC3, ZFR2, ZFYVE26, ZG16, ZNF281, ZNF319, ZNF518A, ZSWIM1

Decreased expression (190):
ABCA6, ABHD6, ACTB, AK7, ARID5B, ARRDC3, ATP1B4, ATRX, BACH1, BANP, BARHL2, BHLHE23, BLNK, BRCA1, BUD23, C1QBP, C1QTNF9B, CAB39L, CACNB1, CAPSL, CBR3, CCDC175, CCL24, CCNB1IP1, CD274,
CD5L, CEACAM20, CFTR, CHRD, CPNE2, CRH, CRYBA4, CSK, CXCR5, CYP2F1, DEFB119, DRC11, DVL3, DYNC1LI2, EDEM2, EIF1AD, EIF3I, ELAPOR2, EXT1, FAM120A, FAS, FASN, FIZ1, FRMPD2, FTH1,
GABRQ, GGACT, GJA3, GPAT2, GPX2, GREM1, GRP, HPS6, ICA1L, IHH, IL15RA, IL20RA, IQCF5, ITGA10, IVNS1ABP, KAT14, KCNS3, KLHL7, KRT16, KRT71, LAX1, LCN9, LIPE, LIPF, LMAN1L,
LPAR3, LRGUK, LRP10, LY6D, MAGIX, MAK, MAPK13, MARCO, MAT1A, MAX, MCM4, MDH2, MFSD6L, MITD1, MMP23B, MNX1, MOB4, MON2, MPLKIP, MTHFS, MYO1F, MYO5C, NAPG, NCSTN, NEUROD6,
NKX3-2, NLRP6, NTMT1, OCSTAMP, OPA1, OR6A2, OTX2, PADI1, PANK2, PCDHB5, PF4, PIP4P2, PLEKHF1, PLPP5, POLR2M, POU4F3, PPME1, PPP1R15B, PRMT1, PRPH2, PRR23A, PTHLH, PTPRCAP, PTPRM, PXMP4,
RAB3GAP2, RAD54B, RASA3, RASGRP4, RBMX, REXO4, RGS9BP, RHBDL1, RMND1, RNF185, RNF216, RPS16, RPS29, RTN3, SCAMP3, SCARB2, SCNN1A, SEC22C, SF3B3, SIDT1, SIGMAR1, SKA2, SKIDA1, SLC12A1, SLC15A1,
SLC25A28, SLC26A5, SLC2A13, SLC30A9, SLC38A3, SLC38A4, SLC6A16, SP7, SPATA21, SPIC, SPRR3, STARD9, SUCLA2, SULT6B1, SUN3, SVOPL, SYT10, TACC3, TBX1, THAP1, THRAP3, TM4SF1, TM4SF20, TM7SF3, TMC5,
TMCO5A, TMEM185B, TMEM232, TMEM53, TMPRSS3, TNK2, TOLLIP, TOMM20, TRIM46, TTK, UVRAG, VMA12, ZC2HC1B, ZNF445, ZNF770

Study: GDS3058
Link: http://www.ncbi.nlm.nih.gov/geo/query/acc.cgi?acc=GDS3058
